Organism: Mus musculus
Source: Enrichr library RNAseq Automatic GEO Signatures Mouse
Set type: genes differentially expressed between conditions of a GEO RNA-seq study

Up-regulated or higher (250):
1700109H08Rik 2310061I04Rik 9030619P08Rik 9130008F23Rik A4galt AC149090.1 Acadl Adam1a Adgrg7 Afg1l Ahcyl AI607873 AI987944 Aifm1 Ang4 Ap1s2 Apln Apoo Arg1 Arpp21 Arsa Arx Asb11 Atp6v1b2 Atp6v1d
AU021092 AW549877 B4galt5 Bag1 Bambi-ps1 Basp1 Bdnf Btla Card19 Ccdc170 Ccdc87 Cd47 Cdh20 Ceacam2 Ces1c Cfap119 Chchd10 Chchd7 Chd2 Ciart Cish Cldnd1 Clec2e Clybl Col6a4
Coxfa4l3 Cpe Crebrf Crlf3 Cyp2u1 D2hgdh Dbp Dcst2 Ddt Defa-ps6 Defa17 Dennd1c Dlat Dnah6 Dnajb9 Dpp10 Ecm1 Emilin3 Fap Fcgr3 Fcrl2 Fnip1 Frat1 Fuom G430049J08Rik
Gabarapl2 Gal3st2b Gal3st2c Gbp5 Gcdh Gcgr Gchfr Ghrl Glns-ps1 Glt28d2 Gm2026 Gm38392 Gm43540 Gm43841 Gm4924 Gm5898 Gm6641 Gm6969 Gm7887 Gprin1 Greb1l H2ac18 Hddc3 Hexd Hhip
Ifi204 Ifi27 Ifi27l2a Ifi27l2b Ifi44 Ifit3b Ifngr2 Ift172 Ift52 Igf1 Ighm Ighv1-71 Ighv1-80 Ighv10-1 Ighv6-3 Igkv13-84 Igkv8-27 Il2ra Ina Irf7 Irs4 Isl1 Itga2b Kcnip2 Kcnk16
Kctd12 Kirrel3 Klf9 Lgals8 Litaf Lmtk3 Lnx1 Ly6g5b Ly6g6d Ly6k Mbl2 Mboat4 Mcoln3 Mcpt1 Mcpt2 Mcub Mfsd8 Mgat5 Mpc2 Mptx2 Ms4a2 Ms4a6b Ms4a7 mt-Nd3 Mt1
Muc17 Muc3a Myzap Nbeal1 Ncf2 Ncf2-rs Ndufa1 Ndufa12-ps Ndufa3 Ndufa8 Ndufb10 Ndufb4 Nek10 Neurl1a Nfat5 Nmu Nmur1 Ear2 Nr3c2 Nr6a1 Nudt11 Oas1a Oas1b Oas1g Oas2
Oas3 Oit3 Ovol2 Oxct1 Pcdh20 Pde6d Pdgfc Pdss1 Pdzd2 Piga Pigc Pik3cg Pipox Pirb Plb1 Plscr1 Pnldc1 Ppa2 Ppargc1a Ppm1j Prdx5 Prkg2 Ptpn18 Ptpn22 Pxmp2
Rab11fip4 Rab17 Raph1 Retnlb Rfk Rmdn1 RP23-281F13.1 S100a1 Samsn1 Scarf1 Sdhaf4 Serpine1 Sesn2 Sp5 Sgms2 Sirt3 Skap2 Slc31a1 Slc5a9 Slk Smarca1 Snx18 Socs2 St3gal6 Star
Susd3 Syt5 Tafa3 Tbc1d23 Tbc1d9 Tgfbi Thbs1 Tmem175 Tmlhe Tmsb15b1 Trak1 Tspo Ugcg Usp18 Vav1 Vps26a Wfdc17 Wfikkn1 Xpnpep2 Zbtb42 Zfp128 Zfp791 Zfp947 Zfp968 Zfp972

Down-regulated or lower (250):
Gvin-ps5, Nfasc, Onecut3, Samd4, Mars1, Serinc3, Arfgef3, Reg3d, Ambp, Pcdhga3, Rab3b, Sprr1a, Chac1, Parva, Ucn3, Slc38a3, Dnph1, Card11, Cldn10, Mogs, Mmp24, Nptx2, Pgc, 1810009J06Rik, Igkv8-28,
Chga, Krt87, Trpc7, Ppih, Bhlha15, Ighv1-42, Iars1, Tg, Grm4, Fen1, Cyp39a1, Zfp275, Vip, Prss2, Cars1, Npy2r, Sgo2a, Pnma8a, Syn1, Phgdh, Syt1, Cyp26b1, Gsta3, Gm10340, Ighv1-52,
Npy, Tac1, Prss3, Fads1, P2rx2, Scn3a, Serpinf2, Cpeb1, Mnx1, Cyp51, Glyat, Palm, Mgst1, Phox2b, Snapc4, Itih4, Cilp, Zcchc3, Anln, Isx, Pwp1, Galnt17, Ngfr, Bex3, Cartpt,
Gm6480, 2810459M11Rik, Gip, Rangap1, Afp, Lmx1a, Tub, Mvd, Kcnn3, Cck, Trim13, Klhl2, Slc15a2, Ighv1-31, Nnat, Ighv5-9, Xntrpc, Baiap3, Klhdc4, Suv39h1, Ap2m1-ps, Spock2, Rbpjl, Cdca2, Ttyh3,
Nts, Trpa1, Neurod1, Chgb, Sct, Ighv5-15, Disp2, Fcgbp, Gjb2, Adgrg4, Dnaja4, Slc10a4, Lgi2, Pelo, Cgnl1, Aldh1l2, Gm18551, Uty, Scara5, Rgma, Ighv2-2, Vat1l, Gatm, Fibcd1, Rab26,
Tnfrsf14, Capn6, Cadm1, Grem1, Try10, Nup93, St8sia3, Ptf1a, Amy2a1, Amigo2, Tbc1d25, Doc2b, Gas2l2, Neil2, Cuzd1, Pla2g1b, Krt12, Pcyt1b, Tmem267, Sst, Nrcam, Polrmt, Gm3373, Rab3c, Zg16,
Gm15710, Ctrb1, Eftud2, Ddx3y, Abca8a, Kif22, Gm38303, Mapk4, Gm10039, Ahcy, Ntrk2, Gins1, Tph1, Igsf11, Zfp941, Bbx, Crtac1, Ptger3, Tpbg, Tma16, Ftsj3, Tnxb, Ass1, Kcnj5, Plch1,
Adcy1, Pirt, Sgo1, Eif2s3y, Scg2, Svep1, Ergic1, Tle6, Zfp185, Gadd45gip1, Zyg11b, Col12a1, Bysl, Pygb, Noc2l, Krt7, Kif11, Ighv3-1, Pcsk1n, Prss1, Ces1g, Grem2, Cchcr1, Rpl15-ps6, Kcnn4,
Gm10273, Egfr, Wscd2, Niban2, Mthfd2, Gpr149, Ptprn, Etv4, Polr1a, Iqgap3, Kazald1, Gm37240, Tpx2, Fev, Bri3bp, Tm9sf4, Entpd3, Fads2, Syn2, Mrc2, Tmem63a, Ppl, Fer1l4, Slc5a7, Bmp4,
Ncapg, Crispld2, Stk32a, Pyy, Strn, Dmkn, Hyi, Lig3, Cckar, Vcp-rs, Slc7a5, Il17re, Tvp23a, Kdm5d, Lama2, Kcnc1, Jph4, Muc1, Mgp, Inhba, Cplx1, Mapk8ip2, Exosc2, Hpn, Ccnf

Gene set: Duodenum Intestine-Specific Nkx2 Mutant GSE72761 1
Study: GSE72761
